BRD-K44100512_KIN001-043_HEPG2_24_h_0.04_um
Homo sapiens, Harmonizome dataset LINCS L1000 CMAP Signatures of Differentially Expressed Genes for Small Molecules

Set type: small molecule perturbation
Association: gene-small molecule associations by differential expression of gene following small molecule perturbation
Measurement: gene expression by L1000 assay

Increased expression (51):
- 1060P11.3
- ADM (adrenomedullin)
- AGTR1 (angiotensin II receptor type 1)
- AKR1B10 (aldo-keto reductase family 1 member B10)
- AKR1C2 (aldo-keto reductase family 1 member C2)
- ANXA10 (annexin A10)
- ATF3 (activating transcription factor 3)
- ATP1B3 (ATPase Na+/K+ transporting subunit beta 3)
- ATP2A3 (ATPase sarcoplasmic/endoplasmic reticulum Ca2+ transporting 3)
- CCN1 (cellular communication network factor 1)
- CD24 (CD24 molecule)
- CD59 (CD59 molecule (CD59 blood group))
- CXCL14 (C-X-C motif chemokine ligand 14)
- CXCR4 (C-X-C motif chemokine receptor 4)
- CYTIP (cytohesin 1 interacting protein)
- DDX3Y (DEAD-box helicase 3 Y-linked)
- DUOX2 (dual oxidase 2)
- EIF1AY (eukaryotic translation initiation factor 1A Y-linked)
- FABP4 (fatty acid binding protein 4)
- FABP5 (fatty acid binding protein 5)
- FAH (fumarylacetoacetate hydrolase)
- GABRP (gamma-aminobutyric acid type A receptor subunit pi)
- GCNT3 (glucosaminyl (N-acetyl) transferase 3, mucin type)
- GPX2 (glutathione peroxidase 2)
- HSD17B2 (hydroxysteroid 17-beta dehydrogenase 2)
- ICAM2 (intercellular adhesion molecule 2)
- IGHM (immunoglobulin heavy constant mu)
- ITGA6 (integrin subunit alpha 6)
- JCHAIN (joining chain of multimeric IgA and IgM)
- KDM5D (lysine demethylase 5D)
- KRT13 (keratin 13)
- KRT17 (keratin 17)
- KRT20 (keratin 20)
- LGALS4 (galectin 4)
- MARCKS (myristoylated alanine rich protein kinase C substrate)
- MME (membrane metalloendopeptidase)
- PECAM1 (platelet and endothelial cell adhesion molecule 1)
- PEX11A (peroxisomal biogenesis factor 11 alpha)
- PHLDA1 (pleckstrin homology like domain family A member 1)
- PIK3R1 (phosphoinositide-3-kinase regulatory subunit 1)
- PLAC8 (placenta associated 8)
- RAP1GAP (RAP1 GTPase activating protein)
- RBP1 (retinol binding protein 1)
- RETREG1 (reticulophagy regulator 1)
- RGS1 (regulator of G protein signaling 1)
- RNF128 (ring finger protein 128)
- SATB1 (SATB homeobox 1)
- SLC16A3 (solute carrier family 16 member 3)
- THBS1 (thrombospondin 1)
- TXNRD1 (thioredoxin reductase 1)
- VAT1 (vesicle amine transport 1)

Decreased expression (40):
- ALDH1A3 (aldehyde dehydrogenase 1 family member A3)
- ALOX5AP (arachidonate 5-lipoxygenase activating protein)
- BIK (BCL2 interacting killer)
- CEBPA (CCAAT enhancer binding protein alpha)
- CKB (creatine kinase B)
- COL1A1 (collagen type I alpha 1 chain)
- COL1A2 (collagen type I alpha 2 chain)
- COL5A2 (collagen type V alpha 2 chain)
- CRABP1 (cellular retinoic acid binding protein 1)
- CRLF1 (cytokine receptor like factor 1)
- EXOSC4 (exosome component 4)
- FEZ1 (fasciculation and elongation protein zeta 1)
- FGFR4 (fibroblast growth factor receptor 4)
- GPC3 (glypican 3)
- HERC6 (HECT and RLD domain containing E3 ubiquitin protein ligase family member 6)
- HMGCS1 (3-hydroxy-3-methylglutaryl-CoA synthase 1)
- IFITM1 (interferon induced transmembrane protein 1)
- ITM2A (integral membrane protein 2A)
- LGR5 (leucine rich repeat containing G protein-coupled receptor 5)
- LIMCH1 (LIM and calponin homology domains 1)
- MKNK1 (MAPK interacting serine/threonine kinase 1)
- MS4A3 (membrane spanning 4-domains A3)
- MSLN (mesothelin)
- NINJ2 (ninjurin 2)
- NUSAP1 (nucleolar and spindle associated protein 1)
- PDIA4 (protein disulfide isomerase family A member 4)
- PEG3 (paternally expressed 3)
- POLR2I (RNA polymerase II subunit I)
- PTGDS (prostaglandin D2 synthase)
- PTGIS (prostaglandin I2 synthase)
- SCGB2A1 (secretoglobin family 2A member 1)
- SKP2 (S-phase kinase associated protein 2)
- SLC4A4 (solute carrier family 4 member 4)
- SORL1 (sortilin related receptor 1)
- STAR (steroidogenic acute regulatory protein)
- TIAM1 (TIAM Rac1 associated GEF 1)
- TTN (titin)
- UGDH (UDP-glucose 6-dehydrogenase)
- WT1 (WT1 transcription factor)
- XIST (X inactive specific transcript)
